Organism: Homo sapiens
Source: Harmonizome dataset LINCS L1000 CMAP CRISPR Knockout Consensus Signatures
Set type: gene perturbation
Association: gene-gene associations by differential expression of gene A following perturbation of gene B
Measurement: gene expression by L1000 assay

Increased expression (250):
PCNA, NVL, KRT7, TRIB2, JCHAIN, TNFSF10, CLEC2B, OXA1L, C3, MMP11, S100A9, RGS4, THBS1, ZNF395, COL10A1, THBS2, MSLN, MIA, SNRPB, ZW10, KCNN4, IFITM1, TFAP2C, LPAR6, RBM3,
GNAS, FASN, MUC16, HOXD1, LAPTM4B, COL11A1, DEPP1, SCGB2A1, SSR2, XIC, GABRP, S100A7, MYH10, KRT17, SLPI, TM4SF1, IFIT3, BAMBI, SPON1, ZFP36L2, APEX1, RPP40, TMEM230, HTRA1, CCDC47,
CP, VTCN1, KRT14, IVNS1ABP, IFIT1, CASP10, SLC34A2, MX2, EVI2A, CEMIP, TXNDC9, IFI44, IFI44L, LRRC15, SCGB1A1, POLE2, HSPA6, PRDX4, CYTL1, PLAT, RPL14, SCGB2A2, IFITM3, PITX3, CNIH4,
CEL, RPS9, PSMA6, GYPC, G3BP1, MUC5B, COMP, IMPDH2, ERGIC3, SSR4, TIMM8B, EPHB3, CRIP2, SNRPB2, DNAJC12, CD48, BTG3, CXADR, PIN4, PRDX2, MEX3D, MZB1, FOLR1, FABP4, S100A8,
RARRES1, NOP56, F3, BAX, GRB7, RIPK4, ADH1B, UNG, COX7A2L, TFRC, CD52, CMAHP, NTS, EXT1, RPS14P3, RFC2, RGS2, PPA1, EPYC, LAMC1, LMNB1, TMEM14B, RFNG, HSPA8, CUTA,
ENO1, PDHX, ADISSP, RPL36, IPO7, PDIA6, OAS2, GALNT14, SERPINB9, MAVS, ACP6, PANK2, NPM3, PRPF19, E2F2, ACLY, CRABP1, LYRM4, KIF20A, SFRP4, TSPAN6, LTBP2, CDH6, PIP, CFI,
NRGN, RNF144A, IFITM2, MLH1, SUPV3L1, DDR2, CXCL10, ADSL, LDOC1, GAS1, NDUFB1, KRT5, MUC4, GANAB, DCUN1D4, AXL, NNMT, LSM2, HOXA5, NME1, SNRPG, APOC1, TCF4, FBL, RPS25,
NXT1, GJA1, PITX1, CRELD2, MRPS18B, TRIM29, RAB4A, CDH11, SLIT1, ADIPOQ, LAMP5, IDH3B, EEF1B2, MKKS, DPYD, SQOR, GTF3A, KRT81, RPL10A, MAGED1, MRPS16, SCD, EMX2, OAS3, RCBTB2,
MDK, EIF2S3, CYP4B1, ODAM, BLTP2, PARP1, TMED9, FST, MME, LY96, C1QTNF3, KRT6A, EHF, FZD7, MFGE8, SIVA1, RSAD2, EIF3I, PLAAT4, EEF1D, ZNF544, SFTPD, SERPINA1, PLK2, CFB,
PI3, RPL10, MMP10, TMED10, RHOA, IKBKE, EYA2, EIF3H, BPHL, PRG2, TRAF4, MYDGF, ADM, HK2, DMBT1, PADI2, SHROOM2, DKK1, UROS, SLC25A6, RPS5, SNX5, SUGCT, PCLAF, GMDS

Decreased expression (250):
HSPB8, MGLL, TMEM176B, PCP4, AZGP1, SLC38A1, HMGCS2, S100P, ACTC1, CFD, GATM, RPS4Y1, TNNT1, TMEM176A, ABAT, DES, NIT1, TARP, TSPAN7, NCAM1, CDKN1A, PALLD, ACKR3, PLPP3, PFKP,
GOLM1, MATN2, MAP7, CTSZ, SLC39A6, CLU, TFF1, AOC1, FOXF1, TSPAN5, SIAH2, GRB14, PTGER4, TBC1D9, TTC39A, REEP1, DNAJB6, CPE, PCCA, CAPG, KYNU, ALDOB, QPCT, HSPA1A, CTSL,
ANK2, G0S2, ACTA1, MET, AGT, TTN, NACC2, ZBTB18, TPBG, CAB39, NRCAM, GNG11, STC2, IL32, DOCK9, VWF, TAX1BP1, ETS2, CKM, KIF5B, PHACTR2, SLC67A1, SLC3A1, CHST2, PRUNE2,
COL4A3, NBPF10, EFNB2, HTATIP2, HACD3, IRS1, RND3, CUX1, S100A11, GNAQ, SLC25A46, MYH3, SORD, STK26, BASP1, DST, MSRB2, CST3, STK39, GPR137B, SERPINB8, TYROBP, INSR, SPATA2L, CNN1,
MTUS1, RARRES2, ACOT7, EIF1AY, LGALS4, CA2, TUBB2A, LYST, GPR183, PLAGL1, TSPO, MICAL1, CCL19, GNG12, RHOBTB3, ABCC3, MAOA, FNBP1, DMD, KIAA0232, TDRD7, MYOT, HPGD, KDM5D, ITPR1,
RTN2, ENPEP, ACADVL, RETREG1, PTER, SLC7A5, TNNC2, USP47, RAB2A, IGF2BP3, AVL9, CDIPT, DMXL2, CYP3A5, FILIP1L, P2RY14, SMTN, ADGRL3, NOVA1, TFF3, FHL1, TNS1, FBXL5, FUCA1, SEC62,
RABEP2, PDZK1, ALDH1A2, BLNK, SLC6A1, TSPYL5, THBS4, LYZ, CTSH, TXNIP, PERP, MSX1, CTSA, PSD3, KLHL41, NCOA1, SLC25A4, MYL1, UST, LIMA1, NFE2L2, DUSP3, KCNJ16, STX4, HSPA4L,
GLUL, BCAS1, TIMP1, SULT1C2, CHD7, FERMT2, ARGLU1, FLNC, PDE2A, MT1F, VNN1, C3orf52, KLHDC2, SULT1A1, RBM47, MTCL1, CYFIP2, EPB41L4B, SUB1, SPATS2L, PCDH17, EEF1A2, ISL1, SNX13, TPST2,
KIF1A, DMPK, WASL, PLEKHA5, ANXA3, ANKRD10, TFPI, GAREM1, ALDH2, CRISPLD2, CSRP2, SLC4A4, MAN2A1, PLA2G2A, COX17, CRYL1, FBP1, BEX1, CAPN6, F7, MYO6, TMEM106B, CDA, MYO10, ARL4A,
SCUBE2, ADAMDEC1, GRAMD1C, POSTN, PILRB, DNMT1, ASNS, RRN3, MRFAP1L1, CCL4, TSPAN12, ATP1A2, GALNT11, GPM6B, SMARCC2, UPF3A, CD44, UGCG, RIDA, MBTPS1, CPT1A, DDAH1, PCDH9, SLC7A11, HOXA10

Set: MAP2K7
mitogen-activated protein kinase kinase 7. The protein encoded by this gene is a dual specificity protein kinase that belongs to the MAP kinase kinase family. This kinase specifically activates MAPK8/JNK1 and MAPK9/JNK2, and this kinase itself is phosphorylated and activated by MAP kinase kinase kinases including MAP3K1/MEKK1, MAP3K2/MEKK2,MAP3K3/MEKK5, and MAP4K2/GCK. This kinase is involved in the signal transduction mediating the cell responses to proinflammatory cytokines, and environmental stresses. Alternative splicing results in multiple transcript variants. [provided by RefSeq, Jul 2014] (NCBI Entrez Gene Database, 5609)
Link: https://ncbi.nlm.nih.gov/gene/5609
